ITK KO MOUSE GSE12466 SAMPLE 1554
Mus musculus, KEA3, kinase perturbations GEO library

Content: genes that change after a single kinase is perturbed (GEO study)

Genes (258):
Gbp6, Arl6ip5, Nop53, Tsc22d3, Pdlim4, Rpl11, Ctnnbl1, Dctn6, Med11, Grpel1, Atp5mk, Dgka, Cnn3, Rps7, Actr10, Rplp1, Ifi35, Oasl2, Fbl, Wbp2, Arpc1b, Trim56, BC094435, Npc2, Rnf151,
Magoh, Snrpe, Itgb7, Dnajc9, Psma2, Sptan1, Cd96, Ndufs2, Isg15, Rps17, Fxyd5, Rbmxl1, Srsf9, Gmfg, Pdk1, Rab3ip, Rpl22, Stat1, Rpl17, Acp5, Rpl7a, Mettl9, Ifi27, LOC100503055, Snrpd2,
Rnf145, Pebp1, Rpl14, Slfn2, Gm12508, Gm8369, Gpr68, Pink1, Ifi27l2a, Gm5643, Pcbp1, Tgtp1, Ifit3, Parp9, Slc28a2, Rplp0, Zfp1, Tnfaip8l2, Cd5, Pfn3, Cd3e, Pfn1, Gm5526, Rnf187, Ifi47,
Rpl37rt, 4833418N02Rik, Ndufb11, Rpl3, Il2, Cd53, Pik3ip1, Slc35b3, Park7, Rpa1, Sema3f, Rack1, Ifi209, Rps8, Ptbp1, H2-T22, Cyc1, Ndufa13, Eif3h, Snx25, Ggt1, Comtd1, Emp3, Psme2, Rpl12,
Tlr1, Dlgap3, Cox14, Rpl8, Foxo1, Shisa5, LOC665506, Atp5f1e, Snhg8, Nme2, Rps26, Igtp, Eif2s3x, Cd6, Ddit4, Kdelr1, Psmb3, Mppe1, Atp1b3, Supt4b, Emg1, Tdrp, Ppm1b, Nmi, Rgs10,
Psmb10, Serf2, Stx4a, Cox7a2l, Sesn1, Xist, 2410006H16Rik, Eif3f, Arpc3, Hnrnpu, Tubb5, Tnfrsf18, Rpl4, Tprg1l, Gypc, Rasa3, Naa25, Psmd6, Ccr7, Gm13012, Irgm2, B2m, Hmgn2-ps1, Rpl13a, Timm23,
Lmf2, Rpl28, Atp5po, Pttg1, Gm4596, Sell, Tspo, Ltb, Ngly1, Dapl1, Cd3d, Apex1, Hspe1, Rpl35, Dmac1, Rpl14-ps1, Cox17, Rgcc, Dcpp2, Gm10269, Rps18-ps6, Pcbd2, Ndufc1, Mgst2, Cd3g,
Lsm5, Cotl1, Ypel3, Ndufb3, Uqcc3, Eef1d, Nt5c, Wdr1, Ndufa2, Cct5, Vsir, Gm2682, Tesc, Gltp, Gm8225, Nap1l4, Clec2d, Rplp2, Ifit1bl1, Cytip, Gm6030, Gpi1, LOC100505293, Gbp10, Hmgn1,
Hnrnpf, Entrep3, Tbca, Kcnn4, Pcbp2, Pdcd4, Gucd1, Rpl10, Cd8b1, LOC381765, Adh5, Tuba1a, Tmem160, St6gal1, Aven, Rpl36, Gm10709, Actn1, Mrfap1, Rpl31-ps12, Igfbp4, Gm6402, Ets1, Lypd6b, Impdh2,
Bax, Gm11847, Saraf, Chaserr, Ppp1ca, Dalrd3, Gimap1, Prkcq, S1pr1, Camta2, Ifit1, Rpl37a, Lef1, Psmb9, Icam2, H2-T23, Cdipt, Immp1l, Emb, Rpl36al, Aimp1, Emc9, Rpl18, Slc50a1, Uqcc5,
Gm12191, Itgae, Atp5f1a, Gm527, Senp3, Gm11346, Trav9d-3, Klk8
